Organism: Homo sapiens
Source: Harmonizome dataset Tahoe Therapeutics Tahoe 100M Perturbation Atlas
Set type: drug perturbation
Association: gene-drug perturbation associations by differential expression of gene following drug perturbation
Measurement: gene expression by RNA-seq

Increased expression (100):
AKAP12, HSP90AB1, ASPH, EFNA5, EEF1A1, PBX3, MSN, APLP2, PLOD2, GBE1, LDHA, SERPINE1, P4HA1, PPP1R15A, MT2A, SLC2A3, PPP3CA, PPFIBP1, ETS1, MYH9, RPL3, PICALM, UBC, CD109, KTN1,
VCL, RTN4, PKM, FTL, HSPA8, TRIO, DTNA, KLF7, ITGB1, MACF1, MCL1, ENO1, SIPA1L3, BRD2, EEF1G, TXNIP, TPM3, PTPN14, ATP13A3, HIVEP2, MYOF, SET, TANC2, VEGFA, ANO6,
NPM1, SPRED1, OGA, EPB41L2, UGCG, HNRNPA2B1, DYNC1H1, ELL2, CRIM1, DNAJC5, NALF1, SEPTIN7, YAP1, IQGAP1, NGLY1, UBA6, SMARCC1, ADAM9, MMP12, SRRM2, PTMA, WDR26, PABPC1, USP34, HNRNPU,
RPS18, EIF4G2, ACTR2, POTEF, ARHGAP21, CTNND1, BCAR3, NEK7, RPL21, CSNK1A1, MYO6, TOP1, FNIP1, BNIP3, CUL3, ANKRD12, TSC22D1, GLS2, MXI1, CSDE1, UAP1, AGAP1, AXL, EEF2, TM4SF1

Decreased expression (100):
SAMD3, PTCHD4, TMSB10, NTM, HSP90B1, HSPA5, PHACTR1, PRKG1, SLC8A1, ANXA2, VIM, ADAMTS6, AHNAK, RPS6, FOXP1, ZNF804A, HDAC9, RPLP1, SDCCAG8, GNAS, SRGAP1, ACTG1, KIAA1217, FMN1, RPL11,
INTS6, KCNQ5, CDH13, PLEKHA5, CDK14, ANK3, BNC2, MSR1, EIF4G3, GAPDH, AEBP2, ABL2, NABP1, NAV3, KYNU, TPT1, RIMS2, PTPRK, BRIP1, PCDH11X, RPL32, VDAC1, RPS20, CAVIN1, APBB2,
RPL36, CDK6, OR51B5, WNT2B, SYNE1, PTPRG, RPL35A, NEGR1, ARF1, RPLP0, CFAP299, PPP1R10, NEDD4L, MAPKAP1, ETV6, FBN2, PRSS23, PAX3, GPHN, HS3ST3A1, PTK2, MTHFD1L, DOCK1, E2F3, BPTF,
RFX3, RNF213, GNB1, MAP4, LOC112694756, NOP58, CUX1, COLEC10, LRRC23, PUM3, CDC42BPA, RAD51B, GLIS3, IPO9, IGF1R, RLF, VOPP1, TEX14, MCPH1, CHST11, VTI1A, CXCL8, FLNC, ADAM32, PTPRB

Gene set: L-Eflornithine (monohydrochloride)_LOX-IMVI
L-Eflornithine (monohydrochloride) perturbation in LOX-IMVI cell line (Tahoe Therapeutics)
